Organism: Homo sapiens
Source: Enrichr library LINCS L1000 Chem Pert
Set type: genes differentially expressed after treatment with a drug or compound
Resource: https://clue.io/

Up-regulated or higher (167):
CDKL1, CD40, CBLL1, QPCTL, CHST5, CAT, PGGHG, APOE, PTGDR, ERLIN1, AIRIM, ACP1, CDH3, BRD3OS, ABHD4, GTPBP8, HBEGF, FAM20B, CHCHD7, ATG5, CNTN1, TMEM50A, ESR2, ANP32A, DYNC2LI1,
CEP97, CASP6, DNASE2, TOPBP1, SDHAF3, ADH1B, OSER1, PPFIBP2, CDK13, CEP76, PROS1, MAPKAPK5-AS1, DGCR6L, IL17RB, ABR, ASF1B, FBN1, HLF, FAM3A, FDFT1, DHX9, ARHGAP35, GART, HNRNPH2, TPM1,
CD58, DCAF10, PRKAG2, NPRL3, IL22RA1, EP300, CASP10, STX1A, KRT5, GRM4, TRIM2, ZNF813, CLEC2B, GPRASP1, IRS4, ERMP1, HDAC1, ADH5, PLS1, ACP2, AKAP13, SNCA, COLGALT2, DNAJC6, ASCL1,
CPA4, ACTN2, ANKRD12, C5, PKP3, AKR1C2, GID8, FUBP1, UTP25, FSCN1, ATXN2L, POLD4, APOL5, CCL25, CCDC144A, MAIP1, DGCR8, CASKIN2, APOL3, CDHR1, EPAS1, THAP11, ASGR2, GRID2, ATP11B,
FRS3, ALG12, ALDH9A1, ARIH1, APOOL, CASP1, DNAH9, CD81, ACOX1, ADD3, FGFR2, TMEM39B, CABP5, DNAJB4, HEMK1, ATP2A2, SLC27A3, GPR161, HLA-B, MPC2, EDEM3, ASB6, EPN2, KLHDC2, RRP8,
CDC14A, ASMT, APOC4, JUN, BTF3P11, PDLIM1, ACSF2, GDI2, ETV5, COL4A3, ARHGEF3, C2CD5, FBXO9, DNASE1L2, CLEC1B, ZNF816, DRD2, BRCA2, ENTPD1, MNAT1, ASRGL1, DNMT3L, HCRTR2, MARS1, BBLN,
GGT1, DYRK2, ALDH1L1, CPD, NCAM1, ARHGAP12, AVIL, CLN3, CPNE6, RPA2, CRTAP, DCUN1D4, TRIM13, BUB1, CYP2J2, CENPN, DPT

Down-regulated or lower (22):
CPNE3, ADCK2, DTNA, HAVCR1, BCKDHB, ECEL1, CDK10, AP1M2, CMPK1, CCPG1, BDH2, AURKA, AOAH, CD47, ADAMTS7, BBS7, APOA1, NTRK2, PLXND1, PPP6R1, SATB1, CD164

Gene list: CPC006 HT29 24H-a112550.cdx-11.1
